Gene list: HNF4A KO MOUSE GSE11759 CREEDSID GENE 2360
Species: Mus musculus
Database: Enrichr library TF Perturbations Followed by Expression
Study: GSE11759
Set type: genes differentially expressed after knockdown, knockout, mutation or overexpression of the named gene
Resource: http://www.ncbi.nlm.nih.gov/geo/

Up-regulated or higher (215):
Abo Adam18 Adamts15 Adgrg2 Adora2b Alas1 Aldh1a3 Aldh3b2 Ambp Ankrd22 Ankrd35 Anxa1 Anxa3 Anxa8 Ap1s3 Aqp3 Aqp4 Areg Arg1 B3galt5 B3gnt3 B4galt6 Bcat2 Bicdl1 Bicdl2
Bnipl Btc Cadm4 Capg Capn5 Carhsp1 Cavin3 Cbr3 Cbs Ccdc122 Ccdc71l Ccnjl Cd68 Cdc25b Cdc42ep2 Cdc6 Cers3 Cited1 Clca1 Clca2 CLCA4 Cldn4 Cldn8 CMAHP Cmtm8
Cotl1 Ctse Cwh43 Cystm1 Dcxr Ddx3y Dgat2 Dmkn Dusp6 Dusp9 E2f2 Entrep1 Epha2 Ephb3 Epn3 Eps8l1 Ermp1 Evpl Eya2 Ffar4 Fgf12 Fgfbp1 Fxyd3 Gabrp Galntl6
Gch1 Gipc1 Gna14 Gpr39 Gprc5a Grhl1 Grhl3 Gsap Gsta4 Gstm5 Hbegf Hdac1 Hilpda Hint3 Hk2 Hpcal4 Hsd17b14 Id1 Ido1 Ier3 Ifi44 Il18 Il1rn Itgb8 Itpr3
Kdm5d Krt18 Krt7 Krt80 Lipg Lpo Lrg1 Lrrc26 Lrrc8e Ly6g6e Lypd6b Macc1 Mapk11 Marcksl1 Mboat1 Lpcat4 Mfap3l Mfsd2a Mid1ip1 Mmp13 Mpzl3 Muc16 Muc4 Myl7 Myo5c
Nectin4 Niban2 Arc Notch3 Nqo1 Nucb2 Nxpe4 Olr1 Paqr8 Pdzk1ip1 Pgap1 Phlda1 Phldb2 Piezo1 Pitx2 Pkhd1 Pkib Pla2g10 Pla2g3 Pla2g5 Plaur Plcd3 Plet1 Plk3 Pllp
Ppm1j Prex1 Prss22 Prss8 Qpct Ranbp17 Rarb Rbm11 Rbp1 Reg3g Rhbg Ripk3 Rnf208 Rnf39 Rrm2 S100a11 S100a14 S100a16 S100g Samd12 Scnn1b Sdcbp2 SGO2 Slc15a2 Slc16a2
Slc25a35 Slc26a1 Slc37a2 Slc39a10 Slc39a4 Slc44a2 Slc45a3 Slc6a9 Slc7a11 Smim3 Sprr1a Sptssb Sqle Srgap3 St3gal5 Stil Sult1c2 Syk Syt8 Sytl1 Tacstd2 Me1 Tex15 Tff2 Tlcd3a
Tmed6 Tmem79 Tnfrsf1b Tnk2 Trim29 Trpv6 Ttc39a Usp18 Uty Vldlr Vps37b Vsig2 Wfdc2 Wnk4 Rad51

Down-regulated or lower (274):
Ppara, Glod5, Plgrkt, Pou2af1, Cdhr2, Mxra8, Arg2, Prodh, Fmo5, Itgb2, Nherf4, Cat, Chp2, Mylk, Ptprr, Aspn, Clps, Pla2g7, C1qtnf3, Gcg, Xdh, Gem, Tent5c, Gprin3, Ckmt2,
Dclk3, Reps2, Lrat, Nags, Sp100, Ankrd37, Prr5, Sgk2, Cd79a, Itih5, Saa2, Ceacam20, Gabarapl1, Ppargc1a, Eno2, Pgap4, Mzb1, Itpripl2, Tm4sf5, Pmaip1, Relb, Qdpr, Far2, Rnf125, Bmp5,
Grp, Rbp2, Atp6v0e2, Apoc2, Oat, Pla2g4c, Gucy1a1, Ogn, Tm4sf20, Fam78a, Pik3ip1, Rab17, Actc1, Vnn1, Slc24a3, Hck, Cidec, Slc40a1, Arhgef37, Pm20d1, Cavin2, Abcg2, Cyp4b1, Gucy1b1, Creb3l3,
Mamdc2, Hkdc1, Slc23a3, Pcp4, Pgm5, Gal3st2, Adamdec1, F2r, Irag1, Parp12, Gpt, Iglc2, Fabp2, MT2A, Cd52, Cgref1, Nts, Per1, Igsf3, Edem1, Scg2, Aadac, Iyd, Mep1a, Eaf2,
Itpka, Abat, Hpgd, Rgs13, Igfbp3, Ptpn22, Agmo, Hoxd10, Hsd17b13, Zscan26, Fbp1, Slc27a2, Mlxipl, Cldn15, C3, Celf6, Msn, Clic4, Slc2a9, Cd48, Col4a1, Zc3h12d, Ptk6, Cpn1, Pstpip2,
Jchain, Dpyd, Dio1, Mptx1, Scin, Slc30a10, Col4a5, Tkfc, Nr1d1, Fhl1, Slco2a1, Hspb1, Aoc1, Hnf4a, Rhoj, Ppp1r14d, Naaladl1, Lrrc19, Agtr1a, Tgfbi, Mustn1, Nbl1, Irf4, Ttr, Selenop,
Slc7a9, Otc, Reep6, Srgn, Cxcl14, Maob, SIGLEC5, Mertk, B2m, Casp4, Tinag, Prkg2, Sst, Chpt1, Cebpa, Tnfrsf13b, Slc39a5, Pnliprp2, Nek3, Cdkn1c, Maf, Xist, Fabp1, Plpp3, SAA3P,
Rgs10, Aldob, Galnt15, Cdh11, Rep15, Hspb7, B3galnt1, Pamr1, Clec14a, Zfyve21, Fgl2, Fbxo32, Tmem252, Vim, Adgrd1, Atg16l2, Crip1, Sparcl1, Pdgfa, Rgs5, Net1, Sesn1, Tgfb1i1, Cyp2s1, C2,
Ppp1r14a, Polg2, Prph, Slc22a4, Postn, Tm6sf2, Lhfpl6, Cytip, Mgp, Apob, Plbd1, Plvap, Ccl25, Tspan3, Saa1, Rgs1, Chdh, St3gal4, Clcn2, Timp3, Zfyve1, Mep1b, Prss23, Ackr3, Cubn,
Ggact, Tnni1, Hdac5, Col6a1, Gsta1, Efna1, Pcp4l1, CLCA3P, Alpi, Cd200, Cd79b, Nr2f6, Aldh1b1, Dpep1, Anxa13, Prap1, Slc3a1, Enpep, Slc13a2, Acta1, Ikbke, Edn2, Slc51b, Lrp1, Amn,
Dpt, Plscr4, Slc13a1, Ccn2, Mrgprf, Tnfrsf17, Reck, Ndrg4, Slc51a, Cd74, Gdpd2, Nmu, Abhd3, Gna11, Sult2b1, Lep, Cps1, Itln1, Tmigd1, Hexb, Plscr2, Cnn1, Pcdh17, Scube2
